# Ixazomib citrate_NCI-H1792

Organism: Homo sapiens
Source: Harmonizome dataset Tahoe Therapeutics Tahoe 100M Perturbation Atlas
Set type: drug perturbation
Association: gene-drug perturbation associations by differential expression of gene following drug perturbation
Measurement: gene expression by RNA-seq

Ixazomib citrate perturbation in NCI-H1792 cell line (Tahoe Therapeutics)

Increased expression (100):
AKAP12, GOLGA4, CD44, DSCAM, KDM2A, HIF1A, NAMPT, ZEB2, VMP1, BASP1, PRRC2C, AKAP9, MYH9, LRRFIP1, SIK3, NR3C1, P4HA1, CD55, MAP4K4, PABPC1, ARHGAP5, RAB1A, VIM, UBC, OPTN,
ZFP36L1, ITGA2, CTNND1, SETD5, PTMA, RIOK3, KTN1, TPR, COPA, FAM107B, PPFIBP1, DYNC1H1, OGA, TFPI, ESYT2, USP47, ATP13A3, NPC1, RPS6, GDI2, RICTOR, KMT2C, UBE2H, LRRFIP2, RNF24,
NKTR, WWTR1, SRP54, GLG1, MINDY2, RBM25, HIVEP2, PELI1, RB1CC1, NPEPPS, ARRDC3, IL1R1, RND3, PTPN12, GIGYF2, TGM2, MBNL1, OS9, ATP2B4, SFTPA2, MAP2K1, ANKRD17, ARHGAP42, KYNU, TAPBP,
MARCHF6, TM4SF1, IQGAP1, CLINT1, RDX, OXSR1, MIB1, APLP2, SEC23A, SMURF1, TMEM263, ELP2, HSP90AB1, TMSB10, RAPGEF2, CEP350, FBXL13, CAPZA1, ECPAS, ACBD3, SRRM2, CTDSP2, BRD2, PTBP3, TTC3

Decreased expression (100):
PDE4D, SDK1, CDH13, NRG1, AGAP1, EFNA5, HMGA2, CAMK1D, MTSS1, MAML3, MAGI2, LOX, FAM20C, ABTB2, DPYD, APBB2, IMMP2L, GPC6, PTGS2, MSRB3, ERO1A, HSP90B1, PKM, GALNT18, HSPA5,
ANTXR2, EFCAB13, ITPR1, PRELID2, STAT1, IFI44L, FTH1, CACNA2D3, INTS6, FN1, LRMDA, SQSTM1, SAMD9, HSP90AA1, RBMS3, SP100, NHSL1, MX1, CXCL8, NPAS2, ATG7, NABP1, PHLDA1, ASPH, FBN1,
HPCAL1, RNF213, HMGA1, DTNA, GBE1, ZNF292, NRP1, DNER, RAD51B, DLG1, MEF2A, GLIS3, PARP14, IGFBP3, RPLP1, NAV2, CFAP20DC, STXBP5, SUMF1, NDRG1, FRMD4A, PNPT1, ENOSF1, SH3RF3, PRKCA,
ICAM1, EDIL3, CDK14, DIAPH2, AADAC, BTBD9, FUT8, ZNF804A, DENND1A, MTHFD1L, YBX1, HDAC4, PSD3, PTPRB, DDIT3, GNGT1, PRH1, RIGI, ETV6, TMTC1, DMXL1, BMPR2, FBXL17, SLC41A2, RABGEF1
